Organism: Homo sapiens
Source: CM4AI KOLF21J CRISPRi Gene Perturbation Atlas, Harmonizome

Up-regulated genes (279):
ABCA12, ABCA4, ABCA5, ABCA8, ACSM4, ACTR3, ADAM2, ADGRG1, AHSA1, ANGPTL8, APOC4, ARHGAP8, ARL5B, ARL5C, ARMS2, ARR3, ARRDC5, ASCC1, ATP13A5, AVPR1B, BAG2, BCOR, BHLHA15, BLNK, BOD1L2,
BSPH1, BTBD16, BUB1B, C10orf90, C11orf42, C17orf67, C2CD4B, C3AR1, C3orf85, C5orf46, C6orf58, C8G, C9orf57, CACNA1S, CAMK2A, CAPN12, CAPN6, CCDC141, CCDC166, CCL18, CCR3, CD19, CD70, CD93, CELA1,
CFAP157, CFHR3, CHD6, CHIT1, CHRNA1, CHRND, CIART, CIMIP4, CKAP2L, CLCA1, CLCA4, CLCN6, CLEC17A, CMTR2, CNGB1, COL15A1, COX7A1, CPHXL2, CPN2, CRH, CSAG2, CTSV, CTXND2, CUL1, CXCL9,
CXCR6, CYP39A1, DAAM2, DACT3, DAO, DEFB131B, DLST, DMBX1, DNAJC9, DPY19L1, DSE, DSPP, ECE2, EDEM3, EFCAB9, ELFN2, ELOA2, EME2, ENTR1, ERCC6, FABP12, FAM209B, FCMR, FGF7, FLRT1,
FOXJ3, FOXS1, FSTL3, GIP, GLIPR1L2, GLYCTK, GPAT2, GREM1, GRXCR1, GSDMD, H1-8, H2AC1, H3C13, HAAO, HELB, HIPK1, HS3ST6, HTRA4, IGFL3, IL12A, IL5RA, IMPG2, ISM2, ITGAX, KCNC2,
KIF17, KIT, KLK12, KLK6, KRT13, KRT14, KRT17, KRTAP12-1, KY, LEMD1, LGALS3, LOC124900467, LYPD5, MARS1, MCOLN3, MDFIC2, MED19, MEMO1, MFAP1, MICU1, MMP26, MOV10L1, MPL, MS4A4A, MUC13,
MYLK, MYOM3, NDP, NDRG1, NHLRC1, NKAPL, NKX3-2, NPPA, NPPB, NPSR1, NR2F2, NRG1, NSRP1, NT5M, OLFML1, OR10A6, OR14A2, OR1L8, OR52N5, OR5A1, OR9H1, OTOP3, OXGR1, PADI6, PCDHB10,
PCDHGB3, PEAR1, PGAP2, PGR, PHETA2, PHLDB3, PKIB, PLA2G4D, PLCD4, PLEK, PNLIPRP3, PNMA6F, POTEI, PPL, PPP1R3G, PRKD1, PRODH2, PSCA, PSKH2, PSMA8, PSMC1, PTPN2, RC3H2, RGS4, RIC3,
RIGI, RNF183, RNF39, ROBO2, RP1, SAFB, SAG, SAMD1, SCIMP, SERPINA10, SERPINC1, SETSIP, SHBG, SHLD1, SIGLEC1, SIGLEC16, SLC17A3, SLC28A2, SLC35G5, SLC38A8, SLC39A11, SLC5A11, SLC6A1, SMPD3, SNAP29,
SNTA1, SOX3, SPATC1, SREK1, SS18L1, SUSD4, SV2C, TBC1D3L, TBX22, TBX4, TBXT, TDRD10, TEKT5, TERF2IP, TEX19, TEX54, TF, TFEC, TGM2, TJP2, TLDC2, TLR8, TM7SF2, TMA7B, TMEM207,
TMEM244, TMEM88, TNMD, TOGARAM1, TPBGL, TPPP2, TPSD1, TSPAN19, TTLL8, UBXN10, UBXN6, UGT1A8, UNC93A, USP25, VOPP1, VPS8, VSIG10L2, WTAP, XKRX, ZAR1L, ZBBX, ZGLP1, ZNF205, ZNF263, ZNF383,
ZNF446, ZNF567, ZNF783, ZNF90

Silenced gene: H1-6
